Organism: Homo sapiens
Source: Harmonizome dataset LINCS L1000 CMAP Signatures of Differentially Expressed Genes for Small Molecules
Set type: small molecule perturbation
Association: gene-small molecule associations by differential expression of gene following small molecule perturbation
Measurement: gene expression by L1000 assay

Increased expression (24):
1060P11.3 BTG1 CCL20 CXCL8 DDIT4 DDX3Y DNAJB1 DSP HMOX1 HSPA1A IFI27 IGFBP3 IGKC KLF4 LCN2 LYZ MAFF PHLDA1 RHOB SERINC5 SLC75A1 SST STEAP1 TNFAIP3

Decreased expression (7):
- DEPTOR (DEP domain containing MTOR interacting protein)
- GNAS (GNAS complex locus)
- LRIG1 (leucine rich repeats and immunoglobulin like domains 1)
- OXA1L (OXA1L mitochondrial inner membrane insertase)
- TFF1 (trefoil factor 1)
- TNC (tenascin C)
- XIST (X inactive specific transcript)

Gene list: BRD-K93229693_2-(2-methoxyphenyl)-N-{4-[5-(3-methoxyphenyl)-1,2,4-oxadiazol-3-yl]phenyl}acetamide_PC3_24.0_h_10.0_um
